# Genes Down-Regulated In Expression In Cortex Of 11 Mon BACHD-deltaN17 HD Mice GSE64386

Organism: Homo sapiens
Source: Enrichr library HDSigDB Human 2021
Set type: gene signatures collected for Huntington's disease research
Resource: https://www.hdinhd.org/

Genes (1382):
CHRNB3, H2BC5, CD68, RPH3A, COL5A1, DUSP10, SLC6A8, ALOX12B, H2BC13, COA8, ALPL, MPPED1, MEF2C, VTI1B, SLIT1, C1QTNF4, KCNH1, NPY5R, TSPAN17, FSCN1, SPTBN2, ACTN4, SIRT7, GRIA3, SLC8A2,
MYSM1, COQ10B, TYRO3, DUSP18, KCNH7, MBIP, HGS, RALY, COPZ1, TENM3, LRRC3, WSCD1, TRHDE, SORT1, TUBA8, GABRG2, TENM4, TMEM205, NAPRT, TTPAL, IFNA8, TIGD5, PI4KA, DGKZ, PLXDC1,
NFIX, IL11RA, SERPINB8, PLCD3, ADAM23, PBX3, LIN7B, MIIP, DMAC2L, MAP3K12, HSD3B1, CDK19, RNASEH1, PPP1R16A, GAS7, ADAM8, SLITRK2, TSLIG3C, ETV4, GSTA5, RAB15, CHRM3, SMARCC1, PTPRD, HAPLN4,
DLK2, ENO2, WHR1, SEMA4A, DUSP2, HECW2, PNLIPRP1, CCK, SMG7, CIDEB, DCXR, NWD1, UNC13C, SEMA7A, IFNA4, TMEM25, TSACC, TMCO4, DHCR7, DLGAP3, MSMO1, ARHGAP4, ST3GAL5, QRICH1, APBB2,
EVC2, GSTA2, ADRA2C, DBP, PACSIN3, PTN, SMYD1, CDH6, PTPRT, BRK1, FKBPL, IDO1, ZNF385A, BCAN, HDAC4, DRD2, COL15A1, PPP1R37, ZDHHC14, BBLN, TFRC, FAM107B, OVGP1, PRKCI, SLC17A7,
PRAG1, LIMS2, ELL3, PRCP, ADCYAP1, CYP4F11, CYP2C9, SCN4B, EIF2D, PRKCZ, DUSP1, DLG4, PARD6A, ARHGAP25, GAR1, ZMAT4, SHH, AP2A1, CRHBP, CNIH3, NPY, TGFB1I1, HRC, CFH, POP1,
HPCAL1, GIT1, SHE, LRATD1, ANGPTL3, SARS1, LGI2, KRAS, PAOX, KCNK4, POLB, MAPK8IP1, ZNF428, TMEM174, QDPR, MCAM, PHACTR1, SNRNP35, RHPN1, PRPF19, KCNK13, ANAPC13, HTRA1, POLI, ZNF148,
SYNGR1, PLEKHO2, PFDN1, BLOC1S1, SDF4, SLC6A1, TMOD1, OR4D1, CALHM6, FCHO1, SIGLEC6, CLCNKA, GUCY1A1, RHOBTB2, CYP4F3, SLC27A5, LRP4, ANKRD35, SYNM, EDNRA, ADAMTS13, MPP3, CLEC11A, PHLDA1, BOLA3,
TLNRD1, KCNIP3, GRM1, RASAL1, KLHL6, ACAP3, TSR3, DAB2IP, CA7, ACKR2, FKRP, APOL1, MTMR4, MTRES1, ADARB1, HID1, AIMP2, ELFN1, FGFRL1, WFS1, DCTD, KCTD4, LMCD1, CDH12, MRM1,
OTOF, CYP2C18, HEBP1, DMKN, TMEM141, MID1IP1, NR2F6, GPR3, CMTM5, NEU2, NAT14, DMTN, RELN, SPTB, FAM229B, RAB6D, GPR26, ICAM2, MAP3K20, SLC1A2, TSPOAP1, IFNA2, RNF4, CCDC86, UPP2,
BOLA2, NLN, KLC2, RREB1, DGCR6, RUNDC3A, CDC25B, TMEM62, PNKP, NPTXR, BGLAP, PPIL2, DAB1, GPR17, TMEM132A, ETFRF1, MAF, PLEC, KEAP1, PHKG1, ANKRD24, ASAH2, JPH4, DUSP6, KCNQ3,
PROM2, EIF4G1, TLCD1, APOL3, CSNK1A1, NRG4, VGLL4, LINGO1, RSPH1, SH3GL1, CDK11A, BAIAP2, CDC42EP4, MSL1, ICAM5, IFNA16, NRCAM, ATF6B, COA4, GNAT1, KLK14, SEL1L2, CSDC2, ATP1A1, NAPB,
PLEKHA4, OGA, PARS2, CENPA, SGTA, GFPT2, KLHDC1, ATP2B2, ATP2A2, TTYH1, RARS2, CSPG5, STX1A, FOXRED2, FABP3, TP53I11, KAZN, GPCPD1, FXYD7, YPEL1, GSTA1, FAM168A, TUBB2A, BMP5, DDIT4L,
EGFR, HOMER1, EFCAB3, ASIC2, RGS4, BRINP1, LRRK2, BRDT, AGAP2, SLC45A1, MLLT1, COLGALT1, KCNJ9, MTPN, SYPL2, SFXN5, FA2H, OR5P2, PLTP, MAPK11, DUSP14, FLRT1, IFNA6, ATRIP, CCL25,
QTMAN, LRRTM1, ACAA1, ABHD17A, EGFL7, GRIK1, NTRK3, TRAPPC8, KCNQ5, RTN4R, USP12, FANCD2, PPP1R9B, CUX2, SLFN5, INSIG1, SLC7A10, ZMYND8, PTK2, RNF24, UBTD2, CTC1, ADORA1, NTN5, TPPP,
ZNF532, TMEM125, FNDC3B, CCDC28B, ANKRD33B, ARHGAP32, FGFR2, FADS1, SLC35B3, MYLK, UGT8, SLIT2, GSTA3, SGSM2, GALNTL6, CCL21, TMEM121B, SPATA3, PKNOX2, LSP1, STARD8, BICC1, H2AC4, PPP3CA, GM2A,
GNAT3, SRPK1, CCDC134, DHRS13, SLC38A5, TBC1D2, PKN1, NLRX1, CACNB4, PIP4K2C, NCAM1, CYP2C19, ERGIC1, KCNE4, EPHX1, APC2, ABHD11, PARP11, PPP1R3C, DUSP3, RFX4, AGPAT5, MTCL1, TMC6, DLGAP4,
CCKBR, ODF4, CRY2, CLCN2, SUSD2, CACNA1G, IMPDH1, AIF1L, INPPL1, AGGF1, CASP8, RIPOR1, THAP1, TUBB4A, MRAS, CCND1, CACNB1, NOS3, DNAI1, NELL2, B4GALNT4, GDPD5, NCAN, PLCH2, GLDC,
FFAR3, EFS, RTL8A, FCGR2A, AVPI1, OSBP2, CX3CL1, PDZRN3, ACTR1B, UBXN6, PMP22, ARHGEF19, SYNCRIP, CPXM1, CAMK1G, KHDRBS3, ST8SIA5, SRM, NREP, ABR, CCDC184, STAB2, KCTD6, EFNA5, RXRB,
ARMC9, RIDA, SLC25A37, CATSPER2, NOL4, RTL8C, TRPM6, CAMKK1, CBARP, POMGNT1, SORCS3, CRYBA4, SLC35C1, SMAD3, PTGES2, CAMK2A, ATP6V0E2, IFNA21, HINT2, TSPAN14, ELF3, KCNK12, EPHX4, ASIC1, PCSK2,
GPSM2, PPME1, IFNA13, LRRC75B, SRPX, R3HDM1, CORT, MICOS10-NBL1, GP1BB, PARM1, P2RX7, ADAP1, FBXW7, NAPA, HRAS, CHST1, DNASE2B, TAF6, ING2, FZD5, TCEA2, TLE3, KCNC4, ESRRB, CHTF8,
OR52N2, OSBPL3, IFT81, TMBIM1, MRPL36, NKX3-1, ATXN7L2, PPP5C, YBX3, MARCHF4, FAAH, SCOC, SHF, SRF, PPP6R1, TMEM108, UQCR11, NES, SIRPG, RAMP3, NTM, SH3RF3, NECAB3, RAB31, RAB6C,
KCNIP2, IFNA14, FLAD1, KCNS1, VPS37B, STRBP, PREX1, NFATC1, IFNA17, TMEM132D, VSTM2L, GATD1, RHBDD3, DUSP7, CAMK4, PDYN, TMEM143, CYP4F2, HKDC1, RXFP3, BMP7, CD63, SCAF1, BCOR, CACNG3,
SNCA, CEP41, KCTD15, MPV17, LPIN3, FOSL1, VASH1, ZFPM1, CHGA, RELB, FRG2B, NRXN2, LSM12, DCLK1, STARD4, WIPI1, XYLT2, FGF13, SCN2B, PRKG2, AQP11, SLC4A1, HHAT, TLE6, ERF,
RAPGEFL1, EMP2, SLC7A4, SSU72, VOPP1, NUTF2, LXN, CDK3, HLF, WNT4, ENC1, DIPK2A, NACC2, STRIP2, ASAP1, PRKAB1, SLC12A9, SLC39A12, TST, CA12, REEP2, CSNK1G2, KCNG4, CARTPT, CCDC150,
CDK11B, MAGI3, INPP4A, RGCC, SLC52A3, CPNE9, PLPP3, FKBP2, CTNND2, SIPA1L1, EVI5L, LEAP2, CD40, TMOD2, INSL5, FJX1, PODXL, LRP12, CRIP2, DRD4, MARK2, TUBA4A, RIN1, CAMK2B, PRR18,
FIBCD1, EPS8L2, OBSL1, PPP1R1A, PLXNA2, MOXD1, BATF3, KRT12, ZBTB17, PRPF40B, NCKIPSD, DLGAP1, CDK5, GADD45B, NSUN5, MAPK6, MTSS2, ARHGEF25, CSNK2A2, CLDN10, DOK3, EPB41L1, PBX2, TUFM, ZFAND2B,
KCTD12, UBTF, NOG, MYPOP, GTF3C4, RNF144A, NSMF, RPP14, CORO1B, TNNC1, STK32C, IGSF9, ADGRB2, AFG3L1P, NBL1, SLC6A9, PTH2R, JRK, DNAI4, PHKA2, GJD2, CLK3, MYO18A, ADCY9, RAB6A,
TNNT1, LYZL4, PLD3, CCR5, LIX1, RFC5, GALT, AIM2, GDPD2, FCGR2C, TSPAN13, NDUFA10, EPOP, PITPNM2, GPR153, NELFE, SS18L2, ABCB9, DNAJC16, CASP1, RILPL1, TNRC18, FUT8, CRYL1, TMEM91,
ASB15, TRIL, COX7A1, PIK3R6, AIF1, CACNA2D3, ZNF365, ZMYM3, CD33, GABRD, DGCR6L, UCP3, ZFP41, LRRC74B, TANGO2, SLCO1C1, APOE, RAMP1, RASGRP1, FBXO31, NRP1, APBA2, ADGRE5, ADGRG4, SIRPA,
PCDHAC2, GPR37L1, CALN1, IL33, BAALC, BMP3, PRIMPOL, ANXA11, RPP25, SOX12, DHX35, ABCB8, DUSP4, RMND1, LDHD, FASTK, SLC23A3, FBXO34, AP1S1, SQLE, SREBF2, TCF19, NTMT1, TMCO6, TCAP,
TTLL11, PIP5KL1, FBH1, PCDHAC1, PGAP4, FOXRED1, IGFBP2, VDR, CTSH, CACNB3, SHC3, DIRAS2, FXYD5, LASP1, WHRN, RLBP1, PAMR1, GRP, FERMT2, NGEF, H2AC8, GFUS, HR, BMX, ALG8,
APCDD1, MFGE8, NSUN5P2, KCNT1, ABLIM2, EIF2B5, RAPGEF4, PLPP7, DERPC, GIPC1, OLFM2, DDIT3, RAD9A, LGI3, PTHLH, LAG3, ATP8B1, DENND5A, MMAB, CHCHD5, TAS2R10, GAL3ST1, IKBKG, SIRPB1, LMNA,
DNASE1L2, RAC3, GPR162, THOC6, TSGA10, LYNX1-SLURP2, DHRSX, HBEGF, KNG1, TMEM94, TMEM198B, NPHP4, SLC25A23, CYP46A1, ANP32A, PLPPR5, RASSF2, NUMBL, TOMM6, SERPINE2, ANKRD6, THRSP, ACVR1C, RGS6, BMPER,
HRH3, PHF24, DPP10, LCAT, MOSPD3, SLC25A44, RECQL5, WNT7B, SOX21, NAV1, SNX33, THOP1, ARPP21, DGAT2, CCDC85B, SGSM1, NRBP1, PKD2L1, HTR1A, BRSK1, SDC2, ABHD2, DGKB, MAP6, IGFBP6,
RAB40C, SLC38A3, PRR7, NR1D1, CUTC, EPOR, RPAP3, HES5, KCNH5, RGS8, IPO4, MYH8, CCDC190, TACC1, HTATIP2, PORCN, CASKIN1, SEPTIN5, LUZP2, LSM4, LY6E, EDNRB, FARP1, CLSTN3, ZNF213,
TMEM97, SLC2A8, IFNA1, SCLY, HDAC11, PVALB, CBR3, GPR42, PARVG, WDR5B, KCNJ18, CHRD, BDNF, LIME1, GGT7, COQ8A, FBRSL1, HEATR3, AIFM3, PRKCB, LZTS3, PTPRVP, ACSL6, ACTN1, PRKCA,
NUPR1, RTN4RL1, SRR, ELOVL4, VARS1, SOWAHB, ASPHD1, LSAMP, STK40, LITAF, TTL, UBE2M, FEM1A, RASL10A, IDUA, SCN8A, KLK15, RGS9, SST, UBAP2, MAGI2, RFTN2, GPT, ALAD, LGI4,
MCHR1, ATP1A2, ELMO2, FGFR3, SRC, INKA2, PRKCE, SEC14L1, SERPINB1, NLK, HRK, FST, EPHX2, OTOP2, STAC2, APOL2, INF2, NRGN, CLCN1, SLC4A8, MYLK3, DACT2, CARMIL2, HAPLN1, CA11,
MEGF11, DTX4, COBL, B3GNT8, KLHDC4, TMEM120A, JUNB, RASGEF1C, HHATL, GRIA1, IGFBP5, ARL2BP, ZC3H8, S100A1, TWF2, SLC4A10, CAMKK2, ACTA1, PHB2, KCNJ12, UCK2, ERI3, FXYD1, ENDOU, DLGAP2,
MISP, NRN1, PCYT2, RNF126, MAPK4, CTXN1, NAA11, NUAK1, FZD10, USP28, PPP1R16B, KCNJ6, BHLHA9, TDG, OLFM1, NTNG2, MYL1, CDK5RAP3, SIDT1, TXNL4B, MAPK10, INTS3, MAP1LC3A, RGS7, GNG13,
LINGO2, AUTS2, VPS50, LYPD6, PLXND1, RSKR, CLMN, STMN4, RHOBTB3, EFTUD2, TTC3, GANC, FAM171A2, PTDSS1, DKKL1, NRXN3, STARD10, SLC25A42, CYP2D7, SCUBE1, PTP4A3, DLGAP5, NINJ2, CELSR2, BAZ1B,
REP15, SHISA4, CXCL14, RTL8B, NEUROG3, BOLA2B, ZNF76, RASGEF1B, ATP2B4, FNBP1L, CHKA, CCL27, SERGEF, MRPL55, VSNL1, PTMS, CXCL12, ST6GALNAC4, KCNC1, CEP112, FLT3LG, CAVIN3, CCNG1, CENPI, KLF4,
HEATR1, TMEM198, NOAZFP, PALM, LMO2, HEG1, OR10A6, CYP2D6, GABRE, RASL10B, KCNK6, DAGLB, ANP32D, KMT5C, CEBPE, TMEM114, SACK1F, ARID3B, DPCD, NGF, ACTL6B, RIC8B, PHTF1, CPNE2, STX8,
RBBP7, HMGN3, CD86, CASP7, DHX9, TRPC6, SIGMAR1, FRG2, CHI3L1, IL12A, KCNV1, CTSA, BORCS7, CACNA1H, ALDH3A1, UGP2, CPLX2, RPAP2, DYNC2I2, EBNA1BP2, CYB561D1, MYL4, KCNB1, ACY1, PPFIA3,
IQSEC2, NRXN1, MTARC2, PRADC1, MFAP3L, SERTM1, WNT10A, F12, HEY1, TP53INP2, EPHB1, HSD11B1, PRICKLE3, ARPP19, PCSK4, E2F1, P2RY13, IFNA5, PFKP, CDS1, LPCAT4, SLC6A17, ANK1, GNL1, ADGRA1,
KCNK3, IGFBP4, WNT5A, PRR14L, TNFRSF25, ZBTB18, FAM53B, BTNL2, FCGR2B, AHCYL2, MGLL, ADRA1D, AKAP6, NFIC, ENTPD4, LRRC75A, RASL11B, NDRG3, DPP3, MIDN, SLC40A1, DOCK4, COX6A2, IFNA10, PLEKHA2,
IER5L, LYNX1, ACAD10, DPM1, IQCF4P, AXL, PDLIM3, SLC6A11, ENTPD2, TARS1, APOL4, EXTL3, TMEM158, EXTL1, CIART, FAM20A, ANKRD40, ADCY2, CADPS2, MYT1L, IFT20, KLF16, HMMR, CHRM1, PLVAP,
NRARP, TMEM132E, MATN4, EFCAB6, LYPD1, GTF2F1, PASK, SSBP3, ADGRE2, SGIP1, HPCA, RELL2, FAIM2, GNB1L, FRG2C, TMEM132C, TREH, TBR1, SLC16A6, ANKRD13D, SORCS2, CYP51A1, UQCRC1, KCNA6, NECTIN3,
MYO1D, MDH1B, PLPBP, NOS1AP, CITED4, MAGI1, TAFA2, TRIM8, ZSCAN10, RAPGEF1, ZDHHC21, UQCR10, DRC3, PITPNM3, ARHGAP45, SH3BGRL3, NTPCR, CORO1A, KASH5, EPB41L5, MAP3K14, TEF, NEURL1B, TKT, MXRA7,
OLFML3, MVD, FOXP3, TM9SF4, PDE2A, CYP4F12, SPATA16, ACSS1, PAQR7, RGS7BP, COASY, CLCNKB, REEP6, SCN1B, TMSB10, ZFYVE19, ALDH1L1, TUBB2B, RSPO2, GMPR, SFT2D1, CCDC127, B3GALT4, SSBP4, SLC26A8,
RAB42, S100A6, VAMP1, AXIN2, ZDHHC3, PRXL2B, AFAP1L1, RDH5, ATOX1, ATP5F1D, MAS1, ARMC8, BMP1, GLT8D2, CDPF1, KIF5C, GPR34, GPR83, NPAS4, AK8, RIOX2, SYTL1, RIMS1, DNAJB5, LPL,
WNT7A, NUDT18, ZNF45, USP2, AARS2, TRMT61A, ARC, ACAT2, MSLNL, ODC1, ECE1, WWC1, MMRN2, TECPR2, SEMA3F, NTRK2, TLCD4, XKR6, CAMTA2, LAMC2, TTYH3, INHBA, KCNH3, FSTL4, MMP15,
TXNL4A, GRIK5, PAXX, CA2, NPTX2, CITED1, AK5, DNAAF11, TOP1MT, CDKN1C, DUSP22, PARP6, IFNA7, CUX1, BLVRB, KCTD21, ANP32CP, PPM1F, PPP1R1B, NR1H5P, CEACAM21, TMEM38A, HSD3B2, OR51E2, CDK16,
CORO7, SRD5A3, CINP, PIGZ, GJC2, EVA1A, PER1, CDSN, CAMKV, PDP1, HSPA13, THEM6, OR7D4, OR5W2, SLC25A53, PRRT3, ANKRD13B, PACSIN1, TLE2, GRAMD2B, TRIM9, SPCS3, OSGEP, TLE1, ATMIN,
P2RX4, KRT222, EMC3, MRPS27, SMARCD3, PKIG, GALNT18

Study: GSE64386
